# mycophenolic acid-2857

Organism: Homo sapiens
Source: Harmonizome dataset CMAP Signatures of Differentially Expressed Genes for Small Molecules
Set type: small molecule perturbation
Association: gene-small molecule associations by differential expression of gene following small molecule perturbation
Measurement: gene expression by microarray

Increased expression (99):
- RECQL5 (RecQ like helicase 5)
- SLC1A4 (solute carrier family 1 member 4)
- PMAIP1 (phorbol-12-myristate-13-acetate-induced protein 1)
- NEAT1 (nuclear paraspeckle assembly transcript 1)
- PBXIP1 (PBX homeobox interacting protein 1)
- FSCN1 (fascin actin-bundling protein 1)
- FGFR1 (fibroblast growth factor receptor 1)
- TENT5C (terminal nucleotidyltransferase 5C)
- PCDHB11 (protocadherin beta 11)
- GADD45A (growth arrest and DNA damage inducible alpha)
- LENEP (lens epithelial protein)
- ST3GAL2 (ST3 beta-galactoside alpha-2,3-sialyltransferase 2)
- CROT (carnitine O-octanoyltransferase)
- ATM (ATM serine/threonine kinase)
- PLK3 (polo like kinase 3)
- LIF (LIF interleukin 6 family cytokine)
- CNOT4 (CCR4-NOT transcription complex subunit 4)
- PPP2R1B (protein phosphatase 2 scaffold subunit Abeta)
- OGA (O-GlcNAcase)
- RBM3 (RNA binding motif protein 3)
- RDH11 (retinol dehydrogenase 11)
- DGCR8 (DGCR8 microprocessor complex subunit)
- UPK3A (uroplakin 3A)
- CYRIB (CYFIP related Rac1 interactor B)
- LYL1 (LYL1 basic helix-loop-helix family member)
- AKAP11 (A-kinase anchoring protein 11)
- CASP2 (caspase 2)
- HFE (homeostatic iron regulator)
- SUZ12P1 (SUZ12 pseudogene 1)
- MR1 (major histocompatibility complex, class I-related)
- RBPMS (RNA binding protein, mRNA processing factor)
- COX6A2 (cytochrome c oxidase subunit 6A2)
- NKTR (natural killer cell triggering receptor)
- CDKN1A (cyclin dependent kinase inhibitor 1A)
- CSRP2 (cysteine and glycine rich protein 2)
- SESN1 (sestrin 1)
- TBC1D8 (TBC1 domain family member 8)
- ZNF750 (zinc finger protein 750)
- HSPA2 (heat shock protein family A (Hsp70) member 2)
- TP53I3 (tumor protein p53 inducible protein 3)
- RNFT1 (ring finger protein, transmembrane 1)
- CDC25C (cell division cycle 25C)
- TNFRSF10C (TNF receptor superfamily member 10c)
- S100A2 (S100 calcium binding protein A2)
- ZNF652 (zinc finger protein 652)
- C11orf68 (chromosome 11 open reading frame 68)
- CALB2 (calbindin 2)
- FLRT2 (fibronectin leucine rich transmembrane protein 2)
- TNFRSF10B (TNF receptor superfamily member 10b)
- MST1R (macrophage stimulating 1 receptor)
- ANKRA2 (ankyrin repeat family A member 2)
- ORAI3 (ORAI calcium release-activated calcium modulator 3)
- BTG2 (BTG anti-proliferation factor 2)
- GNL3L (G protein nucleolar 3 like)
- FAS (Fas cell surface death receptor)
- TXNIP (thioredoxin interacting protein)
- ZDHHC17 (zDHHC palmitoyltransferase 17)
- ZNF484 (zinc finger protein 484)
- ZNF337 (zinc finger protein 337)
- RGS2 (regulator of G protein signaling 2)
- GPER1 (G protein-coupled estrogen receptor 1)
- VAMP2 (vesicle associated membrane protein 2)
- SFXN3 (sideroflexin 3)
- RND1 (Rho family GTPase 1)
- HTR4 (5-hydroxytryptamine receptor 4)
- ZBTB7A (zinc finger and BTB domain containing 7A)
- AEN (apoptosis enhancing nuclease)
- GINS4 (GINS complex subunit 4)
- DST (dystonin)
- NR3C1 (nuclear receptor subfamily 3 group C member 1)
- FAM120C (family with sequence similarity 120 member C)
- PDE4DIP (phosphodiesterase 4D interacting protein)
- GAD1 (glutamate decarboxylase 1)
- RNF39 (ring finger protein 39)
- OR2B6 (olfactory receptor family 2 subfamily B member 6)
- XIAP (X-linked inhibitor of apoptosis)
- PLEKHF1 (pleckstrin homology and FYVE domain containing 1)
- RNF19B (ring finger protein 19B)
- RPL10L (ribosomal protein L10 like)
- RALGPS2 (Ral GEF with PH domain and SH3 binding motif 2)
- MYL4 (myosin light chain 4)
- SIM2 (SIM bHLH transcription factor 2)
- SERPINF1 (serpin family F member 1)
- RETN (resistin)
- PSG9 (pregnancy specific beta-1-glycoprotein 9)
- FDXR (ferredoxin reductase)
- CLN8 (CLN8 transmembrane ER and ERGIC protein)
- RPL31 (ribosomal protein L31)
- EIF5A2 (eukaryotic translation initiation factor 5A2)
- AKAP5 (A-kinase anchoring protein 5)
- XPC (XPC complex subunit, DNA damage recognition and repair factor)
- TRIM36 (tripartite motif containing 36)
- FGFR3 (fibroblast growth factor receptor 3)
- TREX1 (three prime repair exonuclease 1)
- VPS50 (VPS50 subunit of EARP/GARPII complex)
- SWAP70 (switching B cell complex subunit SWAP70)
- MDM2 (MDM2 proto-oncogene)
- GPR87 (G protein-coupled receptor 87)
- FOSL1 (FOS like 1, AP-1 transcription factor subunit)

Decreased expression (100):
H2BC8, C2CD2, YEATS4, H2AJ, KLK5, ANKRD11, PPP1R10, ARMC7, BICD1, EEF2KMT, SRGAP2, CAPN15, NSD1, ZNF165, BCOR, HSPA1L, ZNF696, CBFA2T3, CEP72, TDRD3, AIRIM, ZCWPW1, RHPN1-AS1, CBX7, ACTR3B,
TXLNA, NDC80, DENND4A, PPM1E, TMEM120B, C14orf132, TRIB3, RAB23, GNA14, LOC390998, DOCK1, XRCC3, RIBC2, ZNF580, CYP26A1, BCL11B, DNAJB6, GLI3, BMP4, CHRM3, DOC2A, ZDHHC14, LIAS, ZNF516, GASK1B,
H4C3, GTF2IRD1, MAD1L1, TTC23, ITGA2, CDC73, IP6K1, DSCAM, MAP3K20, AGAP1, RXRA, PEX12, CIC, SMG9, DRC9, ABCA11P, SLC25A22, JMJD4, KDM5C, PLK1, HJURP, IL4R, STARD13, ASAP2, PRPF38B,
ZIC1, MYC, ERMAP, YRDC, TDRD1, TET3, C9orf40, PLA2G3, ZNF180, SPATA2L, CA5BP1, RGS17, BATF, PCF11, GTPBP2, BCL7B, ZNHIT2, ASPM, ZC3H3, KIF18B, DEPDC1, THNSL1, CIAO3, SETD1A, FANCF
